Organism: Homo sapiens
Source: Harmonizome dataset Tahoe Therapeutics Tahoe 100M Perturbation Atlas
Set type: drug perturbation
Association: gene-drug perturbation associations by differential expression of gene following drug perturbation
Measurement: gene expression by RNA-seq

Increased expression (100):
DTNA EEF2 EXT1 MYH9 RUNX1 TRIO DST APP EFNA5 EPB41L2 SAMD4A FLNA HDAC9 KDM3A ERRFI1 UBR5 EEF1A1 PLOD2 PLEC SPAG9 NUP58 HNRNPA1 PABPC1 HIVEP2 IGF2BP2
MACF1 ABL2 LOC112694756 HSPA8 TEAD1 NEDD4L NDRG1 WDR45B MCTP1 PPP1R15A EIF3E USP34 PRKCE CD109 SRRM2 P4HA1 MYO10 PPP6R3 KMT2C SLC2A3 HOOK2 PRRC2A WDR43 PICALM CORO1C
PTK2 EGR1 ZFAND3 ATP13A3 DYNC1H1 WSB1 ARID1A LSAMP CXCL8 MGAT5 MARCHF4 PRRC2B ENKUR BIRC6 CALD1 SERPINE1 PSMD14 QKI BRD2 RPL3 PPFIA1 EIF4B DSCAM PUM1 ASAP1
NEDD4 ACTN1 MARCHF6 RND3 ANXA2 MED13L ANKRD11 OGT BNIP3 SMURF2 CRIM1 TFRC TLE4 RAB1A PFKFB3 LUC7L3 RAB3GAP1 FUS PARD3 ABI1 MAP2K1 UAP1 AKT3 ADAMTS6 RAB8B

Decreased expression (100):
VIM, GAPDH, TMSB10, HSP90AA1, RPS6, FTL, AKAP12, ALCAM, HMGA1, MT2A, HSP90AB1, NUCKS1, VCL, PTMA, TOP2A, AHNAK, RPS19, NLGN1, GPC6, PLEKHA5, RPLP1, PDE4D, POTEF, MAP1B, TPM4,
CENPF, NALF1, RPL35A, PFN1, LDHA, MARCKS, HSPD1, DEK, RPS24, IFI16, STAT1, RPL23, RIGI, SLC8A1, ACTR2, CALM1, RPS25, HMGB1, RPS21, PHLDA1, RTN4, ERO1A, ENO1, RPLP2, RPL21,
RPL19, PCBP2, RPL27A, RPL12, TPT1, GNAS, SMC4, RPS23, TUBA1B, PNRC1, PTCHD4, ASPM, EIF2AK2, TPI1, EIF4G2, MBD5, DPYD, RPS8, LDHB, MMP16, RBMS1, MYL12B, FOXP1, PTBP3, RPL32,
LGALS1, CAV1, YWHAZ, KISS1, ATP5F1B, ZFP36L1, CCT6A, RPS5, TUBA1C, RPS14, BSG, RPL27, RPS16, RIMS2, RAI14, ANP32B, BNC2, BDNF, DSTN, BLZF1, PLCB1, RPL36, RPL35, PMP22, ARF4

Gene list: Cyclosporin A_LOX-IMVI
Cyclosporin A perturbation in LOX-IMVI cell line (Tahoe Therapeutics)
